Organism: Mus musculus
Source: KEA3, kinase perturbations GEO library
Content: genes that change after a single kinase is perturbed (GEO study)

Genes (252):
1110002E22Rik, Atp5mj, Lypd8l, 2310061I04Rik, Susd6, A930018M24Rik, Acaa2, Acad11, Acadvl, Acat1, Aco2, Acot2, Acta1, Add1, Adprhl1, Alas1, Alas2, Alpk3, Amd1, Ank, Ankrd23, Ano10, Aqp1, Arf1, Arrdc3,
Art1, Atp1a2, Atp1b1, Atp2a2, Atp5f1a, Atp5mc1, Atp5mc3, Atp5me, Bag3, Bdh1, Bod1, Calm2, Canx, Capns1, Cavin4, Cd81, Cdc34, Cdc37, Cebpb, Chchd1, Chchd10, Ckm, Cmya5, Coq10b, Cox4i1,
Cox5b, Cox6a2, Cox6b1, Cox7a2, Coxfa4, Crip2, Cs, Csnk2b, Csrp3, Ctnna1, Cyc1, Dbp, Def8, Des, Dgat2, Dlat, Dnaja2, Dnajb4, Dsp, Dynlrb1, Eci1, Eef1a2, Ehd4, Emc3, Eno3,
Etfa, Etfb, Fabp3, Fblim1, Fhl2, Flot1, Fndc5, Fxyd1, Gapdh, Ginm1, Gm16374, GM19974, Gm6402, Gm8225, Gm9790, Got1, Got2, Gpam, Gpcpd1, Hadh, Hadha, Hadhb, Hba-a2, Hbb-b1, Hccs,
Higd2a, Hk2, Hnrnpu, Hopx, Hsdl2, Hspa5, Hspb6, Hspb7, Idh2, Ier3, Ifrd1, Impdh2, Ivd, Josd2, Jph2, Klf2, Lbh, Ldb3, Ldhb, Limch1, Lmod2, LOC100503055, LOC100504120, LOC100505088, Lpin1,
Lpl, Map7d1, Mb, Mcrip2, Mgll, Mid1ip1, Mmachc, Mmadhc, Mpc1, Mrpl14, Mrpl18, Mrps16, Msrb1, Mtfp1, Myh6, Myl12a, Myl2, Myl3, Mylk4, Myot, Myoz2, Ndufb10, Ndufb3, Ndufb8, Ndufs7,
Ndufv3, Nexn, Nkx2-5, Nnt, Noct, Nppa, Nr4a1, Nrap, Obscn, Ogdh, Oxct1, Pde4dip, Pdha1, Pdhx, Pdk4, Perm1, Pfkm, Pgam1, Pgam2, Plin3, Plin5, Pmpcb, Polr2b, Polr2m, Ppdpf,
Ppp1r3c, Pptc7, Prdx5, Prune2, Psma4, Psmb7, Psmc5, Psmd8, Pygm, Rab2a, Rab7, Raf1, Rbm20, Rbm38, Rcan2, Reep5, Rhob, Rpl10a, Rpl22l1, Rpl3l, Rpl4, Rps15, Rps19, Rrad, Rtn2,
Sar1b, Saraf, Sdhb, Sdhc, Sdhd, Sfr1, Sgk1, Slc25a3, Slc25a34, Slc25a4, Slc4a3, Slmap, Sorbs1, Srl, Srp54a, Synpo2l, Tacc2, Tcap, Tecr, Tecrl, Tesc, Tfb2m, Tgoln2, Timm10, Timm21,
Timm23, Tma7, Tmbim1, Tmem126a, Tmem70, Tmod1, Tnfrsf12a, Tnnc1, Tnni3, Tomm40, Tpm1, Tpt1, Trak1, Trim54, Trp53inp2, Tuba8, Ugp2, Ulk1, Uqcrc1, Usp2, Vdac1, Vdac2, Vegfa, Vegfb, Wdr74,
Yae1d1, Zbtb16

Set: ILK ACTIVEMUTANT MOUSE GSE25729 SAMPLE 1905
